# BRD-K64634304_Retinoic acid_VCAP_6.0_h_40.0_um

Organism: Homo sapiens
Source: Harmonizome dataset LINCS L1000 CMAP Signatures of Differentially Expressed Genes for Small Molecules
Set type: small molecule perturbation
Association: gene-small molecule associations by differential expression of gene following small molecule perturbation
Measurement: gene expression by L1000 assay

Increased expression (66):
GCLC, HSPA6, HILPDA, CD163, STK26, LGALS8, UCHL1, TXNRD1, S100P, ATP1B1, RYBP, CD55, ADM, PCP4, TCF7L2, RAD23B, PPP1R3C, TBC1D9, DUSP5, NPL, LMO3, TMEM158, SFRP4, ID1, HMOX1,
1060P11.3, VEGFA, BLNK, MTSS1, EPHX1, LGMN, PSAP, PFKFB3, LEF1, PLBD1, ZFP36L1, ID3, RUBCNL, TBX3, AKR1C2, NETO2, HOPX, ID2, BAMBI, PLA2G2A, MAFB, ECM1, QPCT, OLFML2A, FTH1,
CEACAM6, RAB31, UBE2L6, MAN1A1, HES1, TNC, TKT, TSPAN13, ASPN, MOXD1, TGFBI, ME1, SDC1, AKR1C1, HSPB8, CLEC7A

Decreased expression (21):
ASRGL1, C3, C7, CRIP1, FAS, GPRC5B, IFITM2, LAMA3, LDHB, LRIG1, MDK, NTRK2, PDZK1, RELN, S100A6, SCGB2A1, SLC1A1, SLC25A13, SLC75A1, SPEN, TSPAN8
